Set: SMC6
Species: Homo sapiens
Database: Harmonizome dataset LINCS L1000 CMAP CRISPR Knockout Consensus Signatures
Description: structural maintenance of chromosomes 6.  (NCBI Entrez Gene Database, 79677)
Link: https://ncbi.nlm.nih.gov/gene/79677
Set type: gene perturbation
Association: gene-gene associations by differential expression of gene A following perturbation of gene B
Measurement: gene expression by L1000 assay

Increased expression (249):
MAP7, SDC2, PERP, PPL, SLC38A1, BASP1, CXCL14, CA2, DNAJA3, CALD1, NRGN, CXADR, GSTA1, FGFR3, MAMLD1, L1CAM, MECOM, NELL1, TGFBR2, OSBPL10, CP, CBX1, SNX11, SGK1, PCLAF,
BAD, ENPP2, MEIS2, PAX6, PHACTR2, ANPEP, MPZL2, COBLL1, REEP1, MEIS1, KRT23, ABCD3, LGR4, SNCA, P4HB, INSM1, SELENOP, PGRMC2, DAB2, DNMT1, PITX1, STMN2, SRSF1, LAMP5, NVL,
ARHGEF12, EIF4G1, FOLR1, SCGB2A1, SLC3A1, CAPN15, FUT9, ADAM28, LMO3, ACTN4, SLBP, PLK1, PRDX2, ITGA6, RNASE1, MGAT4B, TMT1A, CDS1, KIF20A, PRC1, PSMD6, KLF5, TBC1D9, GPNMB, CGA,
CRIP2, LDOC1, RNH1, SCGB1D2, RTN2, CITED2, MAN2A1, MARCKS, VTCN1, TMEM259, SCARB1, MTCL1, CADM1, CTSC, DCPH1, ADGRG6, NFATC3, PLOD2, ANGPT1, NUP210, ATAD2, NPM3, CRLF1, ADH1B, HMGB2,
TSPAN12, FASN, CSTA, DEGS1, PLXNA1, PTPN13, TNC, TPSAB1, PKM, WLS, SOSTDC1, EFEMP1, GTSE1, TFDP1, ATP2B2, MELK, INA, FST, SREBF1, MEST, FARP1, TMEM45A, SLIT2, RACGAP1, DHFR,
EML4, PTK2, EVL, CTSD, GNAS, CD36, PAM, KIF11, RPS6KB2, ADAMDEC1, PDZK1, SMPDL3A, PLEKHJ1, CYB5A, EHF, FAM3C, THOC7, PPP5C, COXFA4L2, TIMP3, TOP2A, KRT10, MANSC1, DSP, LMAN1,
HMGN1, IMPA2, DUT, AQP5, RXRA, RGS13, EXOC5, LOXL1, ESRP2, LRP2, PNN, FLRT3, RTN4, HACD2, TMPRSS4, FCER1A, KANK1, FAM120A, PMP22, RDX, PBK, ALDH1A1, CPE, CXCL9, LSS,
GRK2, DUSP1, PPP1CA, BEX3, SRSF10, LOX, EXPH5, NEAT1, GPX3, RAD9A, CST3, NUSAP1, DCLK1, AKR1C3, SERPINA6, PTGS1, IGSF3, NPR3, RAB1A, CCL14, TMEM134, SDC1, AKT1, PTMS, ASPH,
BCAT2, ARHGAP29, LSM3, GOLGA4, RNF128, MYBL1, DCBLD2, TESC, SHMT1, KLK5, STK26, SLC34A2, PDE10A, CBX6, MGLL, ENY2, LAMB1, PPA2, FOXF1, ASF1B, SH3BGRL, UTRN, ROGDI, CASP2, SPTSSA,
MACROH2A1, KCNJ15, ANKRD10, LY6E, KIF23, ABCG1, PAX5, LYZ, CD164, LRP5, KMT5A, TUSC3, CA9, SCARB2, SCAF11, LSR, GET1, IDE, RIDA, ACSL1, DEK, PLEKHF2, PPP3CA, NNT

Decreased expression (248):
CCL20, CXCL8, STEAP1, ATF3, TNFAIP3, LCN2, DLK1, ICAM2, RELB, GAPDH, BIRC3, CXCL5, MYBPC1, PLAUR, IKBKE, AKAP12, LAMC2, MAGEA3, ITM2C, COQ8A, LGALS3BP, GPRC5A, ISG20, LBH, LGALS13,
PI3, MT1X, SIRT3, S100A7, PRKCA, C1S, SAT1, DUSP5, CXCL13, SELL, HERC5, INHBA, NRIP3, POLG2, IRS2, FXYD5, ISLR, MAGEA12, MAL, MZB1, LTF, CD38, CSGALNACT1, ACTA2, GPM6B,
TSPAN8, OAS1, LCK, MMP7, MICAL2, CASP10, MX1, SFRP4, CEMIP, MAP4K4, TNIP1, BIK, RETREG3, CXCL1, DNTT, FKBP11, GABARAPL1, ANXA1, SERPINB9, MSMB, LAGE3, IL2RG, LIF, NTRK2, SORL1,
MYB, COX7A1, TUBB2A, UCHL1, PITX3, MMP12, NAMPT, JARID2, SRPX2, NBL1, PRAME, DHRS2, RPS4Y1, RNF144A, IFITM1, PLGRKT, COCH, IL27RA, SRRD, MLF1, RCAN1, MPO, OAS2, UPP1, CXCL3,
JCHAIN, NLRP2, C1orf54, GM2A, SORD, SRPX, ADD3, CLEC11A, RRAGD, SYNM, CRABP1, TPM2, ITM2A, FAR2, TEAD4, CRISPLD2, ALDH1A2, SLC26A3, TM4SF1, ISG15, CHI3L2, KLHL24, ALDH1A3, ERG, NEFH,
AGA, PARP12, CDKN1A, PDLIM5, HOMER1, JAM3, SELE, MT1HL1, PMEPA1, IFI35, BTG2, RARRES1, TADA2A, S100P, IRF7, GLOD4, INPP4B, CHEK2, HMOX1, ZNF586, ATP1A2, IL32, ZBTB10, TSC22D1, SCG5,
IL1A, MAGEA1, MDK, FN1, GPA33, ERAP2, ADRB2, GSPT2, FOSL2, SERINC3, POU2AF1, ADA, FGF1, MMP3, TFDP2, MMP10, FTSJ3, SRGN, CD3D, IL6, DNMT3A, PADI2, ENTPD1, SLC35E3, CNN1,
TRIM22, CD9, STAT4, JAG1, MAFF, TRIM68, BIN1, CEACAM7, CD55, NID2, HIVEP2, KIFAP3, GALNT10, TRIM38, IRF1, MT1F, NAP1L3, GCFC2, DUSP22, SMAD3, ANXA6, CTH, GOLM1, CSRP3, ADGRE1,
LIPT1, SP100, LAMB3, G0S2, STAT5A, SPOCK1, KLK3, ZC3H12A, TARP, DNAJC12, USP18, STX8, AKR1B10, XBP1, MAGEB2, CHAC1, IL1RN, S100A12, MGP, FEZ1, HSPA8, ACTA1, HERC6, CXCL2, CKM,
BHLHE41, IL33R, CHST11, BIRC2, PUF60, ACP3, P4HA2, JMJD6, NIBAN1, GARRE1, CYP1B1, LY96, IER3, SMCO4, FANCA, AMPH, MAGEA4, SP110, NBAS, TNFAIP8, MT1G, RND1, GLIPR1
